pronetalol-2902
Homo sapiens, Harmonizome dataset CMAP Signatures of Differentially Expressed Genes for Small Molecules

Set type: small molecule perturbation
Association: gene-small molecule associations by differential expression of gene following small molecule perturbation
Measurement: gene expression by microarray

Increased expression (100):
- ANKH (ANKH inorganic pyrophosphate transport regulator)
- EFR3B (EFR3 homolog B)
- PTCRA (pre T cell antigen receptor alpha)
- TCP11L1 (t-complex 11 like 1)
- NEBL (nebulette)
- SPOCK2 (SPARC (osteonectin), cwcv and kazal like domains proteoglycan 2)
- KCNMA1 (potassium calcium-activated channel subfamily M alpha 1)
- FCMR (Fc mu receptor)
- GP6 (glycoprotein VI platelet)
- TAS2R1 (taste 2 receptor member 1)
- CNTN1 (contactin 1)
- SAA4 (serum amyloid A4, constitutive)
- DCAF1 (DDB1 and CUL4 associated factor 1)
- RNF17 (ring finger protein 17)
- MYL10 (myosin light chain 10)
- PHF1 (PHD finger protein 1)
- ARID3B (AT-rich interaction domain 3B)
- GPR107 (G protein-coupled receptor 107)
- PAPPA2 (pappalysin 2)
- ATF7IP (activating transcription factor 7 interacting protein)
- REC8 (REC8 meiotic cohesin complex component)
- CLEC4A (C-type lectin domain family 4 member A)
- GABRR2 (gamma-aminobutyric acid type A receptor subunit rho2)
- PHF7 (PHD finger protein 7)
- SP140 (SP140 nuclear body protein)
- GIPC1 (GIPC PDZ domain containing family member 1)
- KLHL3 (kelch like family member 3)
- HOXB6 (homeobox B6)
- ARHGAP26 (Rho GTPase activating protein 26)
- NIPAL2 (NIPA like domain containing 2)
- MAPK8IP1 (mitogen-activated protein kinase 8 interacting protein 1)
- HOXB5 (homeobox B5)
- CA5B (carbonic anhydrase 5B)
- SEL1L (SEL1L adaptor subunit of SYVN1 ubiquitin ligase)
- NLRP1 (NLR family pyrin domain containing 1)
- SVEP1 (sushi, von Willebrand factor type A, EGF and pentraxin domain containing 1)
- ETV1 (ETS variant transcription factor 1)
- LRRC15 (leucine rich repeat containing 15)
- DNAJC16 (DnaJ heat shock protein family (Hsp40) member C16)
- TUBA3C (tubulin alpha 3c)
- TRIM29 (tripartite motif containing 29)
- DNAAF11 (dynein axonemal assembly factor 11)
- BLNK (B cell linker)
- IDUA (alpha-L-iduronidase)
- GFER (growth factor, augmenter of liver regeneration)
- MYO5C (myosin VC)
- COL17A1 (collagen type XVII alpha 1 chain)
- ARR3 (arrestin 3)
- HYI (hydroxypyruvate isomerase (putative))
- LMNA (lamin A/C)
- EXOSC2 (exosome component 2)
- PCSK6 (proprotein convertase subtilisin/kexin type 6)
- NPR3 (natriuretic peptide receptor 3)
- CD34 (CD34 molecule)
- MAPK8IP2 (mitogen-activated protein kinase 8 interacting protein 2)
- FER (FER tyrosine kinase)
- PRX (periaxin)
- LTBP1 (latent transforming growth factor beta binding protein 1)
- RUBCNL (rubicon like autophagy enhancer)
- PLK3 (polo like kinase 3)
- ARHGAP44 (Rho GTPase activating protein 44)
- FLT1 (fms related receptor tyrosine kinase 1)
- POMT2 (protein O-mannosyltransferase 2)
- CA7 (carbonic anhydrase 7)
- GAA (alpha glucosidase)
- TBX6 (T-box transcription factor 6)
- VASH1 (vasohibin 1)
- RNF39 (ring finger protein 39)
- PLCH1 (phospholipase C eta 1)
- SOCS2 (suppressor of cytokine signaling 2)
- FN1 (fibronectin 1)
- CACNA1G (calcium voltage-gated channel subunit alpha1 G)
- DIAPH2-AS1 (DIAPH2 antisense RNA 1)
- GRK2 (G protein-coupled receptor kinase 2)
- FGFBP1 (fibroblast growth factor binding protein 1)
- CYB5A (cytochrome b5 type A)
- SCNN1A (sodium channel epithelial 1 subunit alpha)
- NPFFR1 (neuropeptide FF receptor 1)
- TFF2 (trefoil factor 2)
- CD209 (CD209 molecule)
- STOM (stomatin)
- GBP1 (guanylate binding protein 1)
- ZNF177 (zinc finger protein 177)
- PDLIM4 (PDZ and LIM domain 4)
- TPMT (thiopurine S-methyltransferase)
- TACR1 (tachykinin receptor 1)
- RGS10 (regulator of G protein signaling 10)
- PLA2G2A (phospholipase A2 group IIA)
- HSD17B6 (hydroxysteroid 17-beta dehydrogenase 6)
- DLGAP4 (DLG associated protein 4)
- PRB1 (proline rich protein BstNI subfamily 1)
- YBX3 (Y-box binding protein 3)
- DAG1 (dystroglycan 1)
- BTF3P11 (basic transcription factor 3 pseudogene 11)
- PEX10 (peroxisomal biogenesis factor 10)
- HDLBP (high density lipoprotein binding protein)
- CRELD1 (CRELD disulfide isomerase 1)
- MNMIP1 (manchette microtubule inner protein 1)
- ZNF276 (zinc finger protein 276)
- ZNF492 (zinc finger protein 492)

Decreased expression (99):
PIAS3, PPM1E, EEF1AKMT3, H2AC14, PDPR, KCNA3, MCRS1, HOXA1, NFKBIL1, SNHG20, DPY19L2P2, RTL10, MCUB, SCAI, GUSBP3, LOC157562, MMACHC, CLN6, ARFGAP1, MTERF4, NT5M, ECI1, PDLIM2, TWNK, MTHFD2L,
PDZD7, CPSF7, ZFP30, ABHD17B, PSTPIP2, SSBP3, KIF18A, ZNF225, ELAC1, ASPSCR1, DKK2, LRP3, CSF3R, MUM1, WDR91, FAM50B, TMOD3, PIEZO1, GPR63, ABCC5, SULT1A2, ZNF322P1, YIPF1, FAAP100, RNF123,
IPO8, MAPK12, DEAF1, PLA2G15, ERCC3, MX1, THAP10, FPGS, PMS2P2, USP5, ANO10, NABP2, ENAH, FIP1L1, TRAF6, METTL8, SPRYD7, ZHX2, RFTN1, GPHN, IFIT2, PROSER1, LRRK1, RUVBL1, SPAG1,
TOMM40, DNMBP, E4F1, LSM7, PPP6R3, DNAJC17, ROGDI, CD82, TSPYL2, ADAMTS1, TEC, TRIM16, ELP6, ZNF529, TUBA3D, SALL2, GCH1, DGLUCY, CHMP7, GMEB1, AKTIP, ZNF250, ZNF480, CHAC1
